NME8
Homo sapiens, Harmonizome dataset LINCS L1000 CMAP CRISPR Knockout Consensus Signatures

NME/NM23 family member 8. This gene encodes a protein with an N-terminal thioredoxin domain and three C-terminal nucleoside diphosphate kinase (NDK) domains, but the NDK domains are thought to be catalytically inactive. The sea urchin ortholog of this gene encodes a component of sperm outer dynein arms, and the protein is implicated in ciliary function. Mutations in this gene are implicated in primary ciliary dyskinesia type 6.[provided by RefSeq, Nov 2009] (NCBI Entrez Gene Database, 51314)

Link: https://ncbi.nlm.nih.gov/gene/51314
Set type: gene perturbation
Association: gene-gene associations by differential expression of gene A following perturbation of gene B
Measurement: gene expression by L1000 assay

Increased expression (250):
RPS4Y1, NUSAP1, EEF1A2, BLTP2, PCNA, EIF1AY, LYZ, SRGN, KDM5D, TNNT1, TXNDC9, CA2, NME4, GRB7, MMP9, PCLAF, SPARC, CLC, GTPBP8, GINS1, IDH2, XPO7, COG7, CENPU, TYMS,
CCNB2, SLC6A8, DCXR, OLFM1, PXMP2, VEGFA, RPIA, NNMT, CENPE, MCM6, SKIC8, PI3, CDC42, RRM2, FASN, POLE2, SPINT2, CIAPIN1, SUB1, TAL1, BIRC5, LAMP5, HMBS, CSTA, GPX1,
RAD23B, NRGN, FLOT2, ZW10, CCDC85B, CANT1, NR2F2, DEFA4, RLIG1, KCNJ16, OLFM4, AHSP, ZMIZ1, SCD5, DMTN, PRMT1, COMMD8, DLGAP5, SEPHS1, STOM, FIS1, OPHN1, DCK, SLC2A4RG, POLDIP2,
SLC25A37, LMNB1, CEACAM8, GINS2, S100P, RTN2, CIAO3, SNRNP25, NCAPD3, MT1E, PCK1, MSMB, GUCY1B1, PDLIM3, IGFBP5, PRPS1, TSPAN13, LGALS13, CD320, UROS, TMPO, CLCA1, DLST, MPO, NDUFA9,
SNRPD2, CSRP3, COX16, LDB2, SDHAF3, MS4A3, OAZ2, OIP5, DCTPP1, PIP5K1B, MGP, HIRA, BPI, YTHDF1, SPCS3, HMGB2, CD48, SPARCL1, SIVA1, CLEC11A, RLN1, SLC25A15, TRAF4, GID8, DNASE1L3,
PIN1, NPM3, LGMN, FGFR3, GYPC, CYTL1, PTPRD, SLC4A1, DLEU1, TCTA, RFC5, QTRT1, PARM1, DUT, TMEM168, SLC3A1, DPH5, HPRT1, PAGE4, SLC25A11, HOPX, GALNT6, CEP15, HSD11B2, GZMA,
LXN, ISOC2, CST3, ABHD10, S100A9, MRPL58, MUC2, COQ9, UGCG, NXT1, OGFOD1, PPDPF, MRPL57, RFNG, CXCL12, AHCY, IFT52, KLK3, MAD2L1, ACP3, SSX2IP, UBE2C, TST, FHL1, TFDP1,
IMPDH2, PAFAH1B3, PRIM1, ITGAE, ITGB3BP, RACGAP1, ASH2L, PLK1, XYLT1, LAPTM5, LSM4, CDKN1B, LTF, EPB42, NPIPB3, SERPINB6, TEAD4, UBE2S, HAPLN1, RFC3, CCK, SLC24A3, PRG2, MBOAT7, NDUFAB1,
IMPACT, RPP40, ACAT2, EIF4EBP1, TMBIM4, NELL1, SPAG5, B4GALT6, CYB561, IL18RAP, CCNA2, PLPBP, MB, ATP5MC1, CDKN3, AP3M2, S100A12, DNAJC7, ALDH5A1, IFT20, CCNB1, ERAL1, NETO2, PDAP1, GZMK,
TEX30, ALG5, SRI, C1orf174, RUVBL1, NEK2, NDUFB7, SEH1L, ZNF544, PCCA, FXYD6, RAI14, BANK1, ITM2C, TIMM9, DET1, ISYNA1, PTTG1, ASB13, PRKCQ, FECH, NDN, MT1G, SUMO3, IGFBP4

Decreased expression (249):
DIPK1A, XIC, TM4SF1, AMIGO2, DKK1, HSPA1A, SLPI, FOLR1, MAGEA3, SPINK1, LGALS3BP, PERP, PLAAT3, CYP4B1, FGG, CADM1, TFPI2, SRPX, TGFBR3, NIBAN1, RRAGD, DCLK1, TAC1, IRS1, CFB,
MSX1, PBX3, ITPRID2, AKR1C2, PPL, AQP3, MAGEA12, ATF3, TOX3, ALCAM, DUSP10, TPPP3, TENT5A, DLK1, PLEKHB1, MAN2A1, CDKN1A, HMOX1, SGCE, S100A10, PPP1R15A, C3, H2BC5, VSIG4, DOCK9,
EIF5, MYO6, IL6ST, ANO1, DNMBP, TSPAN8, RBPMS, BTG2, MBNL2, PIP, MET, EPB41L3, DMD, USP6NL, STIP1, DCT, PXDC1, STK26, AGR2, SOAT1, CCN3, CTNNAL1, COL4A5, ANKRD12, USP47,
MAP7, PMAIP1, TSPO, CPD, MPDZ, REEP1, FNDC3B, SQSTM1, SYNM, KYNU, ABCA8, ABHD3, RHOBTB3, SPEN, LAMA2, LSM5, IFIH1, CTSV, LEF1, IGF2BP3, C21orf91, SLIT2, PRDX1, GPC3, TSC22D2,
QKI, MVP, SERPINA1, PRRC2C, GADD45A, CST1, DPYSL3, TPD52, GDF15, DNAJA1, CHD7, SMC1A, CYB5R1, SYNCRIP, AKR1C1, L1CAM, TIPARP, SMARCA1, GNAS, SWAP70, STC1, APOD, MARCHF6, EGR1, JUNB,
PEG10, SUN1, DCN, SYNJ2, DHRS2, SCGB2A1, FUT8, ROBO1, LAPTM4B, PLAT, SERINC1, APLP2, EPB41L4B, JMJD1C, SLC19A2, UBQLN2, MBL2, HSPA6, INTS3, DDX3X, PRAME, MX2, C4BPA, ITPR3, SLAMF1,
ADH1B, QPRT, CD163, ZBTB38, SOBP, COL9A2, KLF5, ASPH, BAG3, TMEM255A, ITSN2, STAG2, KCNS3, SLC39A8, GEM, HOXB6, BIK, AUTS2, NEAT1, RTN1, BAZ2B, DNAJB2, ELF5, KMT5B, OXTR,
AFP, AP1S2, SPATS2L, HSD17B2, SYNE1, PLPP2, USP9X, GPM6B, RTN4, EIF2S3, RAB11FIP2, SETX, NSG1, PON3, DSP, PPP2CB, MYOF, PLAAT4, SORL1, OSBPL10, KLF6, SERPINB2, PHACTR2, KDM6A, FGB,
THOC2, SERPINA5, AK1, MX1, ADGRG6, VGLL4, SEMA3C, CTNND2, ITPR1, TRIM24, KRT7, WLS, ARHGAP12, HOMER1, IER5, CALCA, SECISBP2L, NKX2-1, CHAC1, IKBKE, TMED5, PHF3, ENAH, PDE4DIP, C4BPB,
FTH1, ZFAND5, FMO2, PALMD, MXRA5, LRRC8D, TNFAIP3, MMP7, BBX, SF3B2, CP, PDCD6IP, DUSP1, FBLN1, DDIT3, SIRT1, LAMC2, PAX6, CCDC6, PDZRN3, HIPK3, HSPH1, PFN2, MOCOS
